# KBG

Organism: Homo sapiens
Source: Enrichr library LINCS L1000 Chem Pert Consensus Sigs
Set type: genes differentially expressed after treatment with a drug or compound
Resource: https://maayanlab.cloud/sigcom-lincs/#/Download

Up-regulated or higher (246):
ACSL4, ACTA2, ADAMTS1, ADCY9, ADH1B, ADI1, AEBP1, AGPAT5, AKT1, ALB, AMIGO2, ANKRD11, APOB, ARG2, ARNT2, ASAP2, ASNS, ASPN, ASS1, ATP2A3, AURKA, AXL, BICC1, BRCA1, BST2,
BTBD3, C2CD2, C2CD5, C4BPA, C7, CALCA, CANT1, CARMIL1, CCL21, CCNB2, CD320, CDC45, CDH11, CDH6, CEACAM5, CEP170, CFD, CHKA, CHMP6, CLGN, CNPY3, COL10A1, COL14A1, COL16A1, COL4A3,
COL6A2, COL6A3, COMP, COQ2, CPE, CPS1, CRLF1, CTDSPL, CXCL14, CXCL2, CXCL3, CYBA, DCLK1, DCN, DDAH1, DDX3Y, DEGS1, DHCR24, DLC1, DMTF1, DTL, DUSP7, EDRF1, EFEMP1, EIF1AY,
ELN, ELOC, EPCAM, EPHA3, EXT1, FAM216A, FANCG, FARP1, FBLN1, FBP1, FEN1, FGL2, FOLR1, FOXM1, FRZB, FST, FUT1, FXYD5, GAL, GAPDH, GAS6, GLRX2, GMPR, GNAS, GPX7,
GREM1, GSDME, GTSE1, GUCY1A1, HBB, HK2, HMGB3, HMGN3, HNRNPA2B1, HNRNPL, HSD17B2, IFI30, IGFBP1, IGHMBP2, IL6, INHBA, INPP5A, IPO13, IRX4, ISYNA1, ITGBL1, ITPRID2, JCHAIN, KCNK3, KCTD12,
KDM5D, L1CAM, LAMB1, LAMP5, LAP3, LGALS3BP, LIMCH1, LOX, LPAR1, LPAR2, LPCAT1, LRRC15, LUM, LY6E, LY86, MAGEA3, MCUB, MDK, MEIS2, MELK, MFAP4, MGLL, MN1, MRPL12, MSANTD2,
MSLN, MTRR, MXRA5, MYH11, MYLK, NDUFS6, NECTIN3, NMU, NNMT, NR2F1, NR3C1, NUAK1, NUP210, NUSAP1, NVL, NXN, ODC1, OSBPL10, OSBPL3, P2RX5, P3H2, PDE10A, PDE2A, PDGFC, PDGFRA,
PDGFRL, PDZRN3, PEG10, PGRMC2, PHACTR2, PICALM, PLA2G12A, PLCXD1, PLEKHA5, PMP22, POLR2I, PRELP, PRKAR2B, PRKCH, PTGIS, RAB31, RAP1GAP2, RBM26, RCAN2, RELN, ROBO1, RPS4Y1, RTN1, S100A8, SAC3D1,
SCAF11, SCG5, SCGB1D2, SCNN1A, SERPINF1, SFRP1, SGCE, SLC16A5, SLC20A1, SLC39A4, SLC43A3, SLCO3A1, SLIT2, SMAD7, SMC4, SNAI2, SNX7, SOAT1, SOCS2, SOWAHC, SPINK1, SRD5A1, SRM, SRPX, ST6GALNAC5,
STK25, STK39, TACC3, TAGLN, TENT4A, THAP11, THBS1, THBS2, TIMCC, TIMP2, TIMP3, TMEM243, TMPRSS3, TMT1A, TPSAB1, TRIP13, TSPAN4, TUBGCP3, USP22, ZBED1, ZBTB20

Down-regulated or lower (245):
DHX40, NOP53, NEBL, ST13, NINJ1, ZNF267, HPGD, BAG3, DAZAP2, EDEM3, TNFSF10, ELL2, ARHGEF6, MVP, BCAS1, KLHL24, RHOA, PIK3C2B, RHOC, CAV1, PEG3, S100A7, ZNF277, LAMC2, APOL3,
RHOB, OGA, CX3CL1, TIMP4, MAP7, DLD, CD52, PLCB3, UCHL1, VWF, BCL2A1, GFAP, RALB, YPEL5, SPRR2B, IER2, IRS2, IPO7, SELE, SCYL3, VAT1, RMND1, UGDH, DDIT4, PHLDA1,
CLCN3, COG5, ANGPT2, GSTA4, MAN1A1, AP2B1, AHNAK, RGCC, FOXC1, ETHE1, REEP5, SLC2A10, JAG1, FAXDC2, CCNB1IP1, CD59, GJA1, CRELD2, SCAMP1, NMRK1, HSPA1A, CDH3, MYO5A, TARBP1, OPTN,
CETN2, AKR1B10, GIMAP5, NFIL3, KLF4, MSX1, SRC, LMO4, TUBB2A, GYPC, EREG, IL18R1, DTNA, SQSTM1, RASSF2, HMGCR, AMD1, ABLIM1, FERMT1, MMP7, IGBP1, PLCG1, PADI2, CD74, ATP11B,
PI3, TMOD3, EIF5, HLA-B, IQCK, BTN3A1, TRAF3IP2, KLF9, GSAP, ARG1, SPRR1A, ALDH3A1, RNF167, CHI3L2, GLO1, RAB11FIP1, DAXX, JUN, PDE4B, LETMD1, TACSTD2, KIFAP3, RELB, SOX10, ERAP2,
TSPOAP1, ALDH1A1, P2RX4, BBOX1, PBXIP1, PSMD3, ME1, DEFB4A, GNA13, KRT6A, BAALC, ATP8B4, DDAH2, SPATS2L, ARPP19, LGMN, FABP7, SERPINB1, TRPM4, SLC2A5, CYB561, PMP2, GLUL, CD69, MT1X,
ANXA6, CD36, OLIG2, CLIC3, ALDOC, PDE8B, HSPA6, BCL3, SCD, TSPAN31, VPS8, ADGRE1, MAGEH1, ELOVL5, TXNIP, LTB, GABARAPL2, SPINK2, NMB, CASC3, PTPRZ1, TPD52L1, NDRG2, GALC, GNAI1,
PAK1, FGF13, HSPA2, ADM, ANXA1, TCEAL1, FOSL2, DRC9, LTF, AKR1A1, NHERF1, ABCG2, LY6D, PXN, RAD23B, ECI2, NEDD9, GPER1, COG7, SPRR1B, ATP6V0E2, ECHDC2, CRYBG1, RUBCNL, TMEM14A,
MCL1, SERPINA3, GZMB, CD34, DCTN4, TCN1, FOS, CLCA2, LCP1, DNAJB9, TAGLN2, OSER1, RGS1, DIAPH2, MGST3, EIF4B, SOD2, FCGBP, OS9, ALDH5A1, AK4, UBE2H, NFAT5, PSMB9, SPRR3,
GSDMB, NMD3, LZTS3, S100A10, IER3, HSP90AA1, JUNB, GANAB, RAB13, CAST, AGR2, TOB2, PLP1, HEY2, PSMB8, TXNL4B, CXCL5, CAV2, ENPP4, AKR1C3
